Gene set: CRCGN011_HEPG2_24H:D14
Species: Homo sapiens
Database: Harmonizome dataset Carcinogenome Chemical Perturbation Carcinogenicity Signatures
Description: geranyl acetate 19.8 um perturbation at 24 h in HEPG2 (Carcinogenome)
Set type: small molecule perturbation
Association: gene-small molecule perturbation associations by differential expression of gene following small molecule perturbation
Measurement: gene expression by L1000 assay

Increased expression (77):
ADRB2, TREM1, E2F2, DHDDS, TLR4, UBQLN2, NMU, INPP4B, PEX11A, MOK, SSBP2, CCNA1, IDE, PRR15L, TIAM1, GPC1, CYCS, LEP, MAPKAPK5, ITGA7, ARHGEF6, HLA-DRA, PLIN1, ADH1B, CNN3,
NSUN5, ADIPOQ, RRS1, SDHD, DIPK1A, CCL27, LCN2, FUT4, ADAT1, ATP5MF, LHFPL6, PPP1R8, TAF13, COX7A1, FBXL8, HOXA3, CD28, CKMT1A, SPINK1, CIDEA, CROT, AQP7, KPLCE, EPHA3, TLX1,
PSMB8, CDO1, PGAP3, SPAG8, POLI, LIN7A, GPR15, CA4, CIDEC, NOL10, P2RY10, TBL1Y, RDH5, BIRC2, DEFA3, UBASH3A, PADI2, ARHGAP15, ACACB, CD226, PPP1R1A, IKBKE, NDST2, IFT54, CNTNAP2,
LILRA3, ABCA8

Decreased expression (25):
CCNB2, KDM3A, HSD17B11, DNM1L, C2CD5, IARS2, FBXL12, MAP7, HAT1, MAPK13, EIF5, BMP4, HMG20B, SLC35F2, NRIP1, SNX11, PRPF4, RNF167, PRPSAP2, OXA1L, HEXIM1, CCDC51, ERBB2, ACAA1, FOXL2
